Organism: Homo sapiens
Source: CM4AI KOLF21J CRISPRi Gene Perturbation Atlas, Harmonizome

Up-regulated genes (232):
POSTN, TUBAL3, GK3, GPR17, PUM3, KCNC2, BOLA3, C18orf63, ISM2, ADTRP, GBA3, PSD2, PCDHB11, KLK5, NUGGC, UCP1, PSMA8, BARHL2, SLC9A4, SPATA32, SESN2, PRR18, PPP1R14C, ZNF831, RTN1,
SYCP2, RASSF7, TIGD5, DUSP2, C11orf91, IL5, PHF14, OPRD1, PKD1L1, LDHC, C11orf87, SCUBE2, CNKSR3, C1orf87, ERVV-1, TERF1, P2RX2, PFN4, ZNF248, PATE2, TRIM55, CCL28, ZNF843, C5orf52, SDSL,
ATXN10, C9orf50, RAD51AP2, TWIST1, JPT1, CT55, CRTC2, PTGER2, NMRAL1, ZNF706, TPTE, ZG16, GP5, LILRA4, SLC17A8, ZNF574, KCTD11, COXFA4L2, GDPD3, PAX5, MST1, SLC39A5, DEFB134, MYMK, SLC35E1,
CYP21A2, CCNI2, LPA, TMEM132C, GALNT5, S100Z, WDR64, COPA, MAP3K7CL, MOCS1, PTPN20, MRPL32, SKOR2, C1orf162, HCRTR2, LRRC10B, ASPA, BAAT, CABP5, APC2, LAIR2, CHRNA10, HBG2, TMEM240, IRF7,
SLC22A13, LASP1NB, TMEM176A, MFHAS1, KCNH3, SLC25A41, CYSLTR1, ZNF575, ERVFRD-1, PPIL4, GPR151, TMEM59, MALL, TP53, IL1A, RPS26, PLVAP, ACY3, CIMAP1D, LY96, HIRIP3, PSCA, EDAR, GPR179, VCX3A,
SPAG8, MSX1, HTR3B, UBE3C, ZNF132, ATG3, RAD51AP1, C1QTNF9, ERMN, LRRC15, HSPB8, PLA2G12B, KANK2, RHCE, NPIPB9, MUC20, INHA, SIGLEC15, MYBPC3, TCIM, ASPDH, MS4A15, TMIGD3, RGCC, FBXO11,
KY, YDJC, TAS1R1, KIAA0586, KCNA6, KLK4, WWP1, COL9A2, CHRD, EQTN, CFI, MEP1B, SLC6A20, ACP7, PTGER1, CRYGB, CLEC20A, PHF13, MUSK, GLYR1, CASP8, SPMIP11, EFCAB12, ITGAX, FGF7,
CFAP91, SOX30, WFDC10A, THSD1, IL36R, PCDHGB1, CMTM8, RBBP8NL, GATA4, PRSS36, G3BP1, SERPINC1, SMIM36, TTI1, GAD2, SHBG, CD160, IL17B, OTUD5, CXCL14, CARNS1, IDO2, NR4A3, PCDH8, ZNF557,
GHSR, GREM2, CD274, LAG3, FCRLB, TAS2R5, DEFA5, PGM5, BNIP2, SLC2A9, COLGALT2, C2CD4B, MRPL37, CLDN5, CYP26B1, EIF4EBP1, ADGRE5, CREB3L1, CCDC27, AHSG, GPR83, SMIM13, MAN2A1, MEIS1, VWA7,
CFAP73, P2RY8, SELENOF, RAET1E, WDR87, NEUROD1, CXorf58

Silenced gene: TMTC4
